Organism: Homo sapiens
Source: Enrichr library RNAseq Automatic GEO Signatures Human
Set type: genes differentially expressed between conditions of a GEO RNA-seq study

Up-regulated or higher (250):
SMIM10L2A, TM4SF1, DSC2, CALB1, S100A11, CXorf38, PRSS12, GRID2, EMBP1, EHD2, TIGIT, PTPRF, PERP, PCDHB7, ZNF350, CSAG2, OFCC1, ITPR2, CIMAP3, RP11-629O19.1, USP53, TGFBR2, ATP6AP2, PCDHGB5, ALG1L1P,
GJA1, TRIM60P18, ADAMTS20, ACOX2, B3GNT9, PCDHGA11, HS3ST1, TPBG, LRRTM4, TRIM38, IAPP, HEY2, MOV10, PCDHB18P, RP11-288C17.1, SPATA17, USP32P1, RP11-350D17.3, AC002075.3, STPG2, SUMF1, ZNF736, TUBB8, PCDHGB1, PLCB1,
MAP3K8, PLA2G4A, SPINK5, UNC5B, POU6F2, NHLH2, SEMA3B, KCNMB2, SLC2A13, PLTP, FBLN2, BBOX1, CBLB, PCDHB16, CRIP1, LRRC9, ARHGAP23, DDIT4L, SPATA8, PLOD1, CSAG3, POTEJ, GSN, SPATA31H1, CSPG4,
GLDN, RP11-316K19.3, PDE11A, ATP13A4, C1orf115, PCDHB17P, SPON2, C1QL3, IGFBP4, CCDC144BP, JADE2, FAM110C, STAT6, CD302, SLC27A2, ZBTB7B, LAMA2, ABHD4, ARHGEF37, PCDHB13, LCNL1, MTMR11, MMP10, BTN2A2, MMP3,
SULT1A4, SP140L, PARP12, QRSL1P1, CCDC192, LRP1, SGPP2, PARP14, RNASEL, LPAR5, RP11-758M4.3, PTK7, MYO1D, ZNF449, TOM1L1, MNMIP1, PIGZ, KCNIP3, BCAS3, SLCO6A1, PCDHGB4, RP5-1059H15.1, CSAG1, PPP1R1B, NFIC,
MAL, WTAPP1, DDX3P3, FSTL4, TACR3, GRID2IP, GNGT1, IFITM1, MMP14, NYNRIN, NAV2, RBM47, CTD-3006G17.2, CPNE8, PCDHGA3, PCDHB19P, EGLN3, MAPK14, AC002075.4, DLEU7, RP11-656G20.1, RP11-219A15.1, USP9X, PCDHB8, STON2,
SLC5A12, NQO2, NR2F2, LGALS1, SULT1A1, PRAG1, KEL, CYP19A1, NISCH, TMBIM1, XCL1, CD200R1, SMIM43, RP11-396M11.1, TMTC1, CD9, TP73, CD164, MXRA8, MAGEA2, FIBIN, PCDHGA7, CAPRIN2, CH17-140K24.5, UBE3D,
ACBD4, DOCK6, MMP2, MAGEA2B, CBLN3, CPXM2, CRABP2, GDF15, ARHGAP25, CFAP20DC, SCN8A, DSG2, RP11-78F17.3, FAM3D, COL6A2, PFKP, HOOK1, LGI1, VASN, SHC1, CD70, VCX3A, SLC16A2, KIAA1217, GRN,
NGEF, PPP1R1C, REG1A, RP11-373A6.1, XDH, PCDHB9, SLC7A8, CASK, SHANK2, CHRM2, PNCK, CMTM4, PCDHGA4, SLCO1A2, MAB21L2, AGGF1P2, SLC12A6, RP11-393K19.1, VCX, AHNAK, PLS3, TMEM265, ANXA2R, CTSK, BCRP9,
PLA2G6, CHRM3, ARHGAP10, SLCO1B1, IL20RB, RPL5P16, TEC, WDR72, ADAMTSL4, AC073109.2, MARCHF11, ATF7IP, CD200R1L, ZNF483, PTHLH, PCDHGA2, RP11-275A14.1, ZC3HAV1, MMEL1, CILP2, PAX3, PCDHB12, IL1RAPL2, CA4, COL16A1

Down-regulated or lower (250):
DGKK FOXG1 GRB10 LDLR ZNF845 PRKAG2 HYDIN2 H2AX ABHD3 NEIL3 ALKAL1 BORA NSD2 EEF1A1P36 CXCL11 ABCC4 RP11-57K17.1 C1orf174 RASGRP1 RRM1 MAGED4 H2AZ2 PELI2 DUSP4 SYDE1
C12orf75 MVK CMSS1 LMO1 TOP2A GRM3 TSEN15 MAZ SATB2 TMEM131L SYCE2 MOB3B ZNF177 PSMG3 CLCN3P1 CD82 CLGN XYLT1 KIF15 PLCH1 EEF1D NEK6 PNPLA3 LRRC37A11P SOX11
NHSL1 TMEM97 WASF3 H2BC27P NKX6-1 ZNF572 CSRP2 GAS2L3 ABCB1 CDH4 ABCB7 TMEM255A MSI1 PIK3R3 KCNK2 PPIEL ADGRF3 ZNF491 CKB ZNF77 SSX2IP PACRGL PRKD1 MMD CCNJ
ZNF560 TCEAL7 UPRT H2BC15 TLE1 SOX1 B3GALT1 APLF PCDH19 ACTR3B CDHR1 NAV3 COL11A1 EHHADH TKTL1 CEP55 ZNF559 CDK1 CEP128 FDXACB1 UBE2T LHX2 VPS37B MMAB CDKN3
SLC1A6 HAUS6P3 GSX2 RLN2 ABCC13 HES5 SH2D7 NT5DC2 CEBPZOS GPR149 MPDZ ZNF506 SMS FAM151B TPX2 KBTBD8 FADS1 RP11-3L10.3 MYLK2 RNF130 SCGN DNAH5 CERK TLE6 CENPV
RLN1 PXMP4 LMNB1 FADS2 CENPBD2P SYNE2 SHROOM3 TMX1 MYCL FAM53B ACAT2 BCAT1 PROK2 PPP4R4 LDLRAD3 VRK1 DHX32 GPSM2 RACGAP1 TOX3 KNSTRN TGFBR1 PIK3C2B ZNF619 OPN3
NOX4 SPSB4 HLA-B RANGRF SYT9 ETV1 STAC PDE10A PRC1 FABP7 ZNF124 MCAM SALL3 ACSL4 PLEKHO1 RP11-364B14.3 KLRF2 PRPS1 POLR2D EGF RAET1K MNS1 SOCS3 GLI3 BRI3BP
RAI14 ECHDC3 RP11-366M4.11 STXBP6 MYCN CLEC2A HSD17B7 SHROOM4 ZNF559-ZNF177 LIPG ZSWIM6 DTWD1 ZNF684 DOCK10 PTPN18 SAPCD2 FGFBP3 RNF175 HLA-C SKA2 NEK9 MTFR1 CARM1LP FZD8 AC004381.6
TBXAS1 TRIM24 FIGNL1 TMSB15A MZT1 TRIB2 MMP7 COMT RPA3 NTN4 VEPH1 HMSD APBB2 KMT5A LBR ZC3H12C COL8A1 RPS27P25 HES4 HP1BP3 NIPAL4 HAUS3 TPRKB SEMA7A UNC13C
MACIR MPPED1 KATNBL1 CFAP184 ANKRD45 CTD-3088G3.4 SOX3 TRIM61 EIF3EP1 ZNF280D PPIP5K2 CDH20 ENPP2 GAREM2 HNRNPR SPA17 FDPS WSCD1 KCNK10 PBK QRICH2 STK33 INSIG1 OPRK1 SPECC1

Gene set: Neural Progenitor Disc1 Interruption GSE71289 2
Study: GSE71289
